CRCGN015_MCF10A.WT.HP_24H:D11
Homo sapiens, Harmonizome dataset Carcinogenome Chemical Perturbation Carcinogenicity Signatures

metronidazole 34.5 um perturbation at 24 h in MCF10A.WT.HP (Carcinogenome)

Set type: small molecule perturbation
Association: gene-small molecule perturbation associations by differential expression of gene following small molecule perturbation
Measurement: gene expression by L1000 assay

Increased expression (10):
- GPER1 (G protein-coupled estrogen receptor 1)
- WIF1 (Wnt inhibitory factor 1)
- PPARG (peroxisome proliferator activated receptor gamma)
- PACSIN3 (protein kinase C and casein kinase substrate in neurons 3)
- PLSCR3 (phospholipid scramblase 3)
- RNASE7 (ribonuclease A family member 7)
- COQ8A (coenzyme Q8A)
- TIMM22 (translocase of inner mitochondrial membrane 22)
- TIMM17B (translocase of inner mitochondrial membrane 17B)
- FBXL12 (F-box and leucine rich repeat protein 12)

Decreased expression (11):
- TUBB6 (tubulin beta 6 class V)
- ADI1 (acireductone dioxygenase 1)
- AKR7A2 (aldo-keto reductase family 7 member A2)
- MPC2 (mitochondrial pyruvate carrier 2)
- DNAJA3 (DnaJ heat shock protein family (Hsp40) member A3)
- AKR7A3 (aldo-keto reductase family 7 member A3)
- ANXA2 (annexin A2)
- MAP4K4 (mitogen-activated protein kinase kinase kinase kinase 4)
- MSN (moesin)
- RBM15B (RNA binding motif protein 15B)
- TOMM70 (translocase of outer mitochondrial membrane 70)
